AZD-7648_RPMI-7951
Homo sapiens, Harmonizome dataset Tahoe Therapeutics Tahoe 100M Perturbation Atlas

AZD-7648 perturbation in RPMI-7951 cell line (Tahoe Therapeutics)

Set type: drug perturbation
Association: gene-drug perturbation associations by differential expression of gene following drug perturbation
Measurement: gene expression by RNA-seq

Increased expression (100):
- STC1 (stanniocalcin 1)
- CXCL8 (C-X-C motif chemokine ligand 8)
- PLOD2 (procollagen-lysine,2-oxoglutarate 5-dioxygenase 2)
- ZBTB38 (zinc finger and BTB domain containing 38)
- DCBLD2 (discoidin, CUB and LCCL domain containing 2)
- IGFBP3 (insulin like growth factor binding protein 3)
- AKAP12 (A-kinase anchoring protein 12)
- STAT1 (signal transducer and activator of transcription 1)
- B2M (beta-2-microglobulin)
- PARP14 (poly(ADP-ribose) polymerase family member 14)
- IL1B (interleukin 1 beta)
- HDAC9 (histone deacetylase 9)
- NFATC2 (nuclear factor of activated T cells 2)
- CD44 (CD44 molecule (IN blood group))
- PPP1R15A (protein phosphatase 1 regulatory subunit 15A)
- ETS1 (ETS proto-oncogene 1, transcription factor)
- SMAD3 (SMAD family member 3)
- FAT1 (FAT atypical cadherin 1)
- GBE1 (1,4-alpha-glucan branching enzyme 1)
- COL5A1 (collagen type V alpha 1 chain)
- SP100 (SP100 nuclear body protein)
- WWTR1 (WW domain containing transcription regulator 1)
- FAM107B (family with sequence similarity 107 member B)
- LOXL2 (lysyl oxidase like 2)
- CDCP1 (CUB domain containing protein 1)
- ASPH (aspartate beta-hydroxylase)
- VEGFA (vascular endothelial growth factor A)
- RUNX1 (RUNX family transcription factor 1)
- ANXA2 (annexin A2)
- SVIL (supervillin)
- EIF2AK2 (eukaryotic translation initiation factor 2 alpha kinase 2)
- HSPA8 (heat shock protein family A (Hsp70) member 8)
- MTSS1 (MTSS I-BAR domain containing 1)
- EIF4G2 (eukaryotic translation initiation factor 4 gamma 2)
- HNRNPA2B1 (heterogeneous nuclear ribonucleoprotein A2/B1)
- HSP90AB1 (heat shock protein 90 alpha family class B member 1)
- IFI44L (interferon induced protein 44 like)
- HIVEP2 (HIVEP zinc finger 2)
- ERRFI1 (ERBB receptor feedback inhibitor 1)
- GOLGB1 (golgin B1)
- PALM2AKAP2 (PALM2 and AKAP2 fusion)
- ARRDC3 (arrestin domain containing 3)
- BHLHE40 (basic helix-loop-helix family member e40)
- DSCAM (DS cell adhesion molecule)
- DST (dystonin)
- ANGPTL4 (angiopoietin like 4)
- ITPR1 (inositol 1,4,5-trisphosphate receptor type 1)
- MYH9 (myosin heavy chain 9)
- ABL2 (ABL proto-oncogene 2, non-receptor tyrosine kinase)
- APLP2 (amyloid beta precursor like protein 2)
- CTSB (cathepsin B)
- HSP90AA1 (heat shock protein 90 alpha family class A member 1)
- BRD2 (bromodomain containing 2)
- NT5E (5'-nucleotidase ecto)
- LOC102724023 (glutamine amidotransferase class 1 domain containing 3B)
- COL5A3 (collagen type V alpha 3 chain)
- SERPINE1 (serpin family E member 1)
- LRMDA (leucine rich melanocyte differentiation associated)
- OGT (O-linked N-acetylglucosamine (GlcNAc) transferase)
- ESYT2 (extended synaptotagmin 2)
- SPTBN1 (spectrin beta, non-erythrocytic 1)
- BNIP3L (BCL2 interacting protein 3 like)
- JARID2 (jumonji and AT-rich interaction domain containing 2)
- CTNNB1 (catenin beta 1)
- GLS2 (glutaminase 2)
- FLNB (filamin B)
- SLC6A6 (solute carrier family 6 member 6)
- AFDN (afadin, adherens junction formation factor)
- TRIO (trio Rho guanine nucleotide exchange factor)
- ASAP1 (ArfGAP with SH3 domain, ankyrin repeat and PH domain 1)
- FNIP1 (folliculin interacting protein 1)
- MYO9A (myosin IXA)
- PCBP3 (poly(rC) binding protein 3)
- SRRM2 (serine/arginine repetitive matrix 2)
- FNDC3B (fibronectin type III domain containing 3B)
- H1-0 (H1.0 linker histone)
- PLEKHA4 (pleckstrin homology domain containing A4)
- JUN (Jun proto-oncogene, AP-1 transcription factor subunit)
- ATP2B1 (ATPase plasma membrane Ca2+ transporting 1)
- PRRC2C (proline rich coiled-coil 2C)
- PLSCR1 (phospholipid scramblase 1)
- TMF1 (TATA element modulatory factor 1)
- TAPBP (TAP binding protein)
- ADAR (adenosine deaminase RNA specific)
- MAGI2 (membrane associated guanylate kinase, WW and PDZ domain containing 2)
- LHFPL2 (LHFPL tetraspan subfamily member 2)
- EIF4G1 (eukaryotic translation initiation factor 4 gamma 1)
- RND3 (Rho family GTPase 3)
- ZSWIM6 (zinc finger SWIM-type containing 6)
- IFI16 (interferon gamma inducible protein 16)
- NR3C1 (nuclear receptor subfamily 3 group C member 1)
- CDC42BPA (CDC42 binding protein kinase alpha)
- TFPI2 (tissue factor pathway inhibitor 2)
- YBX1 (Y-box binding protein 1)
- EMP1 (epithelial membrane protein 1)
- LDHA (lactate dehydrogenase A)
- SOX9 (SRY-box transcription factor 9)
- ELL2 (elongation factor for RNA polymerase II 2)
- AGPAT5 (1-acylglycerol-3-phosphate O-acyltransferase 5)
- OSBPL8 (oxysterol binding protein like 8)

Decreased expression (100):
VIM, FN1, SPARC, FTL, COL1A1, COL1A2, TPM4, PKM, CDH13, TMSB10, GAPDH, PDE4D, POTEF, PGK1, HSPA5, RPLP1, FRMD4A, P4HB, FBXO11, P4HA2, PDIA3, RPS25, SETD5, ZEB1, GNAS,
TPT1, ARL4C, ERO1A, RPL35A, TNS3, THBS1, CENPF, NREP, GFPT1, PTMA, RTN4, COL6A1, RPL31, TPM1, LRRFIP2, LCORL, HM13, HLA-B, HLA-C, LPAR1, KCNMB3, MKLN1, FKBP1A, VCAN, ITGAV,
APOLD1, PAPSS2, LGALS1, CTSD, TPX2, SMC4, PFKFB4, MKI67, ZNF609, PTGFR, TNNC1, ERBIN, GRB10, ENO2, SERPINE2, TOP2A, RAB2A, RPS29, PSD3, MMP12, DIAPH3, RUNX2, RPS21, TMEM165, SEMA5A,
TIMP2, TUBB, VDAC1, BIRC6, HSP90B1, HMGA1, MON2, COLEC10, RRBP1, COL5A2, BMPR2, TMOD3, SLC24A3, PHLDA1, SNX14, TRPC4AP, WSB1, USP3, KPNB1, ZFAND3, PRSS23, RPS13, S100A6, RFX8, AAK1
